Organism: Homo sapiens
Source: Harmonizome dataset CMAP Signatures of Differentially Expressed Genes for Small Molecules
Set type: small molecule perturbation
Association: gene-small molecule associations by differential expression of gene following small molecule perturbation
Measurement: gene expression by microarray

Increased expression (99):
HROB VIPR1 ERBB4 CD79B BEGAIN PDE4C CD6 FYB1 FYN RUNX1 P2RY1 NF2 DCSTAMP MIA ACOX2 UCN MTRF1L TFPI GPR65 ITGA7 ALK COLGALT2 OSBP2 SPINK5 FGF16
NCOR2 BMP1 RHBG KLK8 IFT27 FEZ2 GRM1 THSD4 HTR1F CIB2 LRRC23 SERHL2 MNDA RPLP2 CD68 IDI2-AS1 PART1 TNC PTGDR2 BHMT2 SYT5 TOR4A CHST3 COL4A3 MMP14
CDHR2 ZNF639 ZNF442 ZNF862 EPYC NR3C1 GJA4 KCNK12 N4BP2L1 SLA APBA1 ACRV1 ATP1A3 USP22 ZNF222 SFRP5 FLJ22184 KLF12 TBKBP1 SCNN1A MBD2 ACAN RAMP2 RPS4Y1 SERGEF
MEGF8 SLCO4C1 RYR1 KRT83 CTSF ADAM12 ASIC4 ALDH7A1 FUT7 PLXNA2 RERE SNHG14 NF1 TREM2 SPTBN5 VN1R1 ASB1 REC8 CLCN6 CRTC1 ELAC2 CFAP68 PVT1 GH1

Decreased expression (98):
ABL2, ACSF2, ARID3B, C3orf18, CAPRIN2, CCNO, CDKN2D, CENPO, CIDEC, CNTN1, CRY2, CSF1R, DENND2B, DNAJC28, DUSP9, EEF2KMT, EGFL7, EHMT1, ENO2, ERN1, ETNK2, FAAH, FAM184A, FAM30A, GAN,
GMPR, GNG4, GPATCH3, GRB7, GTF2A1, H1-3, HOXB2, IL15RA, ITPKB, KAT2A, KCTD7, KIAA0319L, KIR2DS1, KRT24, LIN7A, MBTPS2, METTL16, MGC12488, MRM1, MRNIP, MVD, NKAIN1, OLFML2A, ORAI3, PCDHA5,
PCDHA6, PCSK7, PDE12, PER3, PEX26, PLEKHA2, PLEKHA6, PLEKHO2, PMCH, POM121, POMT2, PRPH, PRR14L, PRRG4, QSER1, RAB3IL1, RAB40C, RFXAP, ROM1, RPAP1, RPH3AL, RPL23AP32, S100A2, SCN1B, SERPINA5,
SLC44A1, SLPI, SMARCB1, SNAPC2, STAG3, TBC1D17, TFF2, TM6SF1, TMCC2, TMEM158, TNFSF9, TSC22D4, UPP1, USP20, VASH2, VPS39, WDR62, WDR76, WLS, XDH, ZNF34, ZNF480, ZNF606

Set: anabasine-6074
